Organism: Rattus norvegicus
Source: Enrichr library DrugMatrix
Set type: genes differentially expressed in rat or human cells and tissues after a compound
Resource: https://ntp.niehs.nih.gov/drugmatrix/

Up-regulated or higher (314):
P4hb, Igfbp2, Prap1, Ubr7, Slc37a4, Selenbp1, Tmt1a, Ung, Hdip1, Obp1f, Junb, Cd302, Hmgn1, C4bpa, Mgst1, Nr1i2, Erlin1, Nedd4l, Cyb5a, Furin, Sars1, Osbpl9, Slc25a30, Hadhb, Enpp2,
Rps6, Hmga2, Trap1, Sparc, Capn15, Fam111a, Urah, Mst1, Retsat, Fgb, Tgoln2, Copb2, Dnajb9, Popdc2, Faap24, Ndfip1, Pfkfb1, Fetub, Hsd17b10, Papolb, Vtn, Rpl32, Egfr, Gars1, Fabp7,
Arhgef12, Nudt4, Pold4, Apoe, Lyve1, Apoa5, Jagn1, Bri3, Havcr1, Thada, Nme3, Adh1c, Tm9sf2, Rps19, Nrbp2, Usp18, Stat3, Cdv3l1, Gdf15, Ralgps2, F5, LOC679725, Naxd, Cars1, Mrpl53,
Tbca, Serpina7, Amacr, Hspa8, Nnt, Sdc2, Slc22a7, Retreg1, Npm1, Dio1, Gys2, Fbxw5, Cr1l, Cyp2c22, Atp5pb, Serpina10, Etf1, Depp1, Fmo1, Cib2, Vps33b, S100g, Sec11c, Cpq, Eif4ebp1,
Upb1, Lsr, Sec23b, Nme2, Spp2, Cox17, Atp6ap2, Fahd2a, Adtrp, Stt3b, Oas1k, Lcat, Ghdc, Akr1c3, Slc25a10, Serpina11, Rbm25l1, RGD1561181, Nedd4, Park7, SULT1C1, C5h1orf50, Timm13, Hacl1, Luc7l2,
Ugt2b15, Rps11, Crym, Klkb1, Mcee, Tram1, Ube2g2, Lmbrd1, Rnf130, Slc27a2, Nsa2, Stard10, Cpt1a, Itih3, Vmp1, Ndufb5, Tmed9, Col18a1, Cp, Dapk1, RGD1565889, H1f0, Spcs3, Lurap1l, Rdh16,
Slc2a2, Nob1, Rpl10a, Apoa1, Ndufb7, Glod5, Lrpprc, Kat2b, Ivns1abp, Net1, Afg3l2, Ndufa3, Abcb11, Ilk, Serpina3n, C3, Acadvl, As3mt, Tprg1l, Wbp1l, Adhfe1, Nptxr, Cisd1, Wdr12, Eci3,
Pemt, Hadh, Cks1b, Ppp2r5e, Cyp1a2, Pigr, Cela1, Adora1, Gspt1, Zfp36l1, Asxl1, Icam1, Tnfsf12, Asgr1, Thnsl2, Ndufb11, Nop53, Mrpl41, Mtus1, Uox, Eif2s1, Gnmt, Shfl, Gadd45a, Rack1,
Mrpl11, Acox1, Pnpla2, Plrg1, Cyp2c6, Atp5mf, Cyp2c11, Cdo1, Rps17, Ftcd, Dab2ip, Cyp3a18, Rnase4, Akr1c14, Gc, Acads, Perp, Slc25a33, Mpnd, Eif2s2, Myd88, Bud31, Stap2, Vrk3, Ppcs,
Glyatl2, Zeb1, Ces1c, Jade1, Ube2l6, Cxcl1, Pccb, Ctsl, Fam98a, Naxe, Enc1, Gbe1, Rab29, Ube2b, Nupr1, Mtch2, Mat1a, Fcgrt, Mtss1, Plg, Pbld1, Prdx4, Fmc1, Itih4, HSD3B,
Comt, Vdac3, Agxt2, Eef1b2, Atp6v1h, Zfand6, Tnfrsf9, Sds, Hrg, Acat1, Mbl1, Sec11a, Tp53i13, Rsl1d1, Fmo3, Ndufa5, Serpina3m, Mrps5, Rps8, Iars1, Emc3, Nr1d2, Sdf4, Rpl23, Alb,
Rbm8a, Pkp2, Tacr1, Derl1, Pah, Mtarc2, Sult1b1, Hao2, Fh, A2m, Eif3h, Hsd17b2, Rarres2, Ang, Psmb3, Gne, Cpn1, Smim14, Shmt2, Stradb, Hsd3b7, Atp5mc3, Apcs, Omd, Orm1, Dnajc3,
Rps10, Herpud1, Fth1, Olig1, F10, Bola1, Jtb, Kcna2, Ccs, Cpb2, Trnt1, Mat2b, Serping1

Down-regulated or lower (286):
Abcb6, Abi1, Acaa2, Acly, Acsl1, Acsl3, Acsl4, Acsm2, Acss2, Acta2, Actl6a, Acy1, Adi1, Adora3, Agpat2, Akr1a1, Akr1d1, Akr7a3, Aldh3a2, Ankrd46, Aox1, Apoa2, Apoc1, Arhgef19, Asic3,
Tat, Atp5f1c, Atp5f1d, Atp5mc1, Atp5mc2, Atp6v0b, Atp6v1c1, Avpr1a, Azgp1, Baat, Bckdhb, Bkgd, Bmal1, C1galt1c1, C4bpb, C5l1, C9, Ca3, Canx, Carhsp1, Cavin3, Cbs, Ccl6, Cd74, Cd8b,
Cdc42, Cdc50a, Cdh1, Ces1e, CES5, Cfi, Chka, Cib1, Cideb, Clpx, Cltc, Cmbl, Coa5, Cops9, Cox5a, Cpeb4, Creg1, Csad, Csrp1, Cstb, Cth, Ctsc, Ctsf, Cxcl12, Cycs,
Cyp2a2, Cyp2e1, Cyp4f6, Cyp51, Cyp7a1, Ddc, Dhrs11, Ebp, Eef2, Ei24, Eif4g2, Eif5, Enpep, Ephx1, Ephx2, Erp29, Esd, Ethe1, Fabp1, Fads1, Fads2, Fasn, Fbxo7, Fbxo9, Fcna,
Fdft1, Fgfr2, Fmo5, G0s2, G6pc1, Gck, Gckr, Gclc, Gda, Glul, Grhpr, Gsta2, Gstm1, Gsta3, Gstt3, Hacd2, Hal, Hmgcr, Hmgcs1, Hsd17b6, Hspa5, Hspe1, Ibsp, Idi1, Inpp5b, Inpp5d,
Insig2, Insyn1, Itm2c, Kmo, Lactb2, Lamtor1, Larp4b, Larp7, Ldha, Ldhal1, Lhpp, Litaf, LOC100125365, LOC120101643, LOC302085, Lss, Ltbp4, Mag, Mal2, Manbal, Maob, Map2k5, Mapk6, Mdh2, Me1,
Mif, Mpc1, Mrpl16, Msmo1, Mtarc1, Mvd, Mvk, Myh9, Napa, Ndufb8, Nfe2l2, Nme1, Notch2, Nr0b2, Nr1h3, Nr1h4, Nrep, Nsdhl, Pabir1, Pck1, Pdia3, Pdia5, Pecr, Pgam1, Pgap6,
Pgk1, Pgrmc2, Phb2, Pklr, Plk2, Pmvk, Pnrc1, Ppa1, Ppp1cb, Ppp1r3c, Prdx1, Prodh2, Prph, Psma1, Psma4, Psma5, Psmb10, Psmb4, Psmb7, Psmb9, Psmc2, Psmc4, Psmd2, Psmd3, Psmd5,
Psme1, Psme2, Pts, Pxmp2, Pxmp4, Rab11a, Rab38, Rab5if, Rad23b, Ran, Rbis, Rbp1, Rcbtb2, Rcl1, Rexo2, RGD1565157, Rnf5, Rpl10, Rpl12, Rpl29, Rpl39, Rrp7a, RT1-Da, Sc5d, Scp2,
Sdhb, Secisbp2l, Selenop, Selenow, Sephs2, Septin9, Serp1, Serpina3c, Serpind1, Sert1, Sigmar1, Slc22a1, Slc22a18, Slc25a25, Slc38a3, Slco2b1, Slpi, Smpd1, Snw1, Snx3, Sod1, Srd5a1, Srrm2, Ssx2ip, Stac3,
Stbd1, Stmp1, Sub1, Sult1e1, Sult2a1, Sumo3, Swi5, Tars1, Tent2, Tfrc, Tgm2, Tmed7, Tmem14c, Tmem205, Tmem53, Tmem97, Tob2, Tpt1, Tsc22d1, Tsku, Tst, Tubb4b, Tyrobp, Ubl3, Ugdh,
UGT1A6, Usf2, Uso1, Usp5, Wbp2, Wdr83os, Wfdc2, Xylb, Zfp354a, Znrf1

Gene set: Fluconazole-10 mg/kg in Corn Oil-Rat-Liver-1d
